Set: CPC006 HA1E 24H-isoliquiritigenin-10.0
Species: Homo sapiens
Database: Enrichr library LINCS L1000 Chem Pert
Set type: genes differentially expressed after treatment with a drug or compound
Resource: https://clue.io/

Up-regulated or higher (52):
- SEC22B (SEC22 homolog B, vesicle trafficking protein)
- AKAP9 (A-kinase anchoring protein 9)
- LINC01565 (long independently transcribed non-coding RNA 1565)
- LAMA3 (laminin subunit alpha 3)
- BDH2 (3-hydroxybutyrate dehydrogenase 2)
- ALDOB (aldolase, fructose-bisphosphate B)
- ANKRD12 (ankyrin repeat domain 12)
- ERBB3 (erb-b2 receptor tyrosine kinase 3)
- CEP97 (centrosomal protein 97)
- EED (embryonic ectoderm development)
- MBNL2 (muscleblind like splicing regulator 2)
- NSUN5 (NOP2/Sun RNA methyltransferase 5)
- AGPAT2 (1-acylglycerol-3-phosphate O-acyltransferase 2)
- INVS (inversin)
- NR0B2 (nuclear receptor subfamily 0 group B member 2)
- PCCB (propionyl-CoA carboxylase subunit beta)
- RETREG2 (reticulophagy regulator family member 2)
- CINP (cyclin dependent kinase 2 interacting protein)
- FUT1 (fucosyltransferase 1 (H blood group))
- MAPRE3 (microtubule associated protein RP/EB family member 3)
- RPAP1 (RNA polymerase II associated protein 1)
- APOE (apolipoprotein E)
- C2CD2L (C2CD2 like)
- AHNAK (AHNAK nucleoprotein)
- BNC2 (basonuclin zinc finger protein 2)
- SMC1A (structural maintenance of chromosomes 1A)
- PMM2 (phosphomannomutase 2)
- GPATCH1 (G-patch domain containing 1)
- HOXA11 (homeobox A11)
- CD84 (CD84 molecule)
- MAPKBP1 (mitogen-activated protein kinase binding protein 1)
- PTK2B (protein tyrosine kinase 2 beta)
- DDX27 (DEAD-box helicase 27)
- HNF4A (hepatocyte nuclear factor 4 alpha)
- QTGAL (queuosine-tRNA galactosyltransferase)
- KCNK1 (potassium two pore domain channel subfamily K member 1)
- GYS1 (glycogen synthase 1)
- EP300 (EP300 lysine acetyltransferase)
- IGHM (immunoglobulin heavy constant mu)
- LILRB3 (leukocyte immunoglobulin like receptor B3)
- CD40 (CD40 molecule)
- DTL (denticleless E3 ubiquitin protein ligase adapter)
- CLN3 (CLN3 lysosomal/endosomal transmembrane protein, battenin)
- CACFD1 (calcium channel flower domain containing 1)
- SYNGR3 (synaptogyrin 3)
- YIF1B (Yip1 interacting factor homolog B, membrane trafficking protein)
- APOB (apolipoprotein B)
- CGGBP1 (CGG triplet repeat binding protein 1)
- CD81 (CD81 molecule)
- NUDT7 (nudix hydrolase 7)
- CTF1 (cardiotrophin 1)
- ADGRB2 (adhesion G protein-coupled receptor B2)

Down-regulated or lower (117):
ACTG1, ACVRL1, ADAMTS7, ADCY2, ADRB2, AKT1, ANAPC5, ANGPT2, AP1M2, APMAP, ARHGAP28, ARID5B, ATN1, ATP2A3, ATP2B3, ATP6V1D, ATRX, ATXN7L1, BCL2, BCLAF1, BLZF1, C5, CA12, CACNG4, CACNG5,
CALM1, CARMIL1, CASP2, CBFA2T2, CCDC91, CCDC93, CCNC, CD27, CD28, CD44, CD7, CDC14B, CDC23, CELF2, CEP72, CETN2, CHML, CLEC7A, CLN3, CLPP, COL11A1, CPS1, DAAM2, DBR1, DDX28,
DNPH1, DSG2, DUSP3, EIF5A, EN2, ENPP1, ERBIN, FASTKD1, FNDC4, FTSJ1, FUBP1, GABBR2, GET1, GGCX, GMNN, GUF1, GYPA, H4C4, HLA-DRA, HNRNPH2, HTR2C, HUS1, IQCH, ITM2B, KCTD5,
KIF3B, KIFBP, KLHL22, KLK13, KNG1, L1CAM, MCUR1, ME2, MNAT1, MPP3, MVB12B, MYO10, NABP1, NAXD, NOTCH1, NPR2, NPY4R, NR2E3, NUP133, PDE4DIP, POP4, PREPL, PSMD9, PTPN13, PTPRC,
RADX, RAI14, RBM15B, RENBP, RGS2, SMYD3, SOX11, SPAG7, SSBP2, SUGCT, TIPARP, TMEM230, TRAM2, TRAPPC3, XBP1, ZFAND5, ZNF10
